Set: CRCGN015_HEPG2_48H:D21
Species: Homo sapiens
Database: Harmonizome dataset Carcinogenome Chemical Perturbation Carcinogenicity Signatures
Description: coumophos 10.81 um perturbation at 48 h in HEPG2 (Carcinogenome)
Set type: small molecule perturbation
Association: gene-small molecule perturbation associations by differential expression of gene following small molecule perturbation
Measurement: gene expression by L1000 assay

Increased expression (4):
- HOXA10 (homeobox A10)
- TESK1 (testis associated actin remodelling kinase 1)
- DDB2 (damage specific DNA binding protein 2)
- HOXA10-HOXA9 (HOXA10-HOXA9 readthrough)

Decreased expression (9):
- PSMD10 (proteasome 26S subunit, non-ATPase 10)
- TNFRSF21 (TNF receptor superfamily member 21)
- HPRT1 (hypoxanthine phosphoribosyltransferase 1)
- UGDH (UDP-glucose 6-dehydrogenase)
- ATG4A (autophagy related 4A cysteine peptidase)
- SLC25A13 (solute carrier family 25 member 13)
- MKNK1 (MAPK interacting serine/threonine kinase 1)
- CXADR (CXADR cell adhesion molecule)
- HEATR1 (HEAT repeat containing 1)
